Organism: Homo sapiens
Source: Enrichr library LINCS L1000 Chem Pert
Set type: genes differentially expressed after treatment with a drug or compound
Resource: https://clue.io/

Up-regulated or higher (86):
- SIRT3 (sirtuin 3)
- NVL (nuclear VCP like)
- DLEC1 (DLEC1 cilia and flagella associated protein)
- KCNK5 (potassium two pore domain channel subfamily K member 5)
- PNP (purine nucleoside phosphorylase)
- GFI1 (growth factor independent 1 transcriptional repressor)
- DNMT1 (DNA methyltransferase 1)
- FGA (fibrinogen alpha chain)
- CARMIL1 (capping protein regulator and myosin 1 linker 1)
- LSM14A (LSM14A mRNA processing body assembly factor)
- COPS8 (COP9 signalosome subunit 8)
- ALOX5AP (arachidonate 5-lipoxygenase activating protein)
- ZC3H7B (zinc finger CCCH-type containing 7B)
- ARHGAP19 (Rho GTPase activating protein 19)
- TAF1A (TATA-box binding protein associated factor, RNA polymerase I subunit A)
- AKIRIN2-AS1
- ADCY9 (adenylate cyclase 9)
- VIPAS39 (VPS33B interacting protein, apical-basolateral polarity regulator, spe-39 homolog)
- ING1 (inhibitor of growth family member 1)
- DDX31 (DEAD-box helicase 31)
- PRR14 (proline rich 14)
- ATXN7L1 (ataxin 7 like 1)
- CDKN1B (cyclin dependent kinase inhibitor 1B)
- PROM1 (prominin 1)
- OR10J1 (olfactory receptor family 10 subfamily J member 1)
- FGF8 (fibroblast growth factor 8)
- NEU2 (neuraminidase 2)
- KNL1 (kinetochore scaffold 1)
- MTCL1 (microtubule crosslinking factor 1)
- COPS7B (COP9 signalosome subunit 7B)
- ZNF493 (zinc finger protein 493)
- IGF2BP2 (insulin like growth factor 2 mRNA binding protein 2)
- ZNF768 (zinc finger protein 768)
- ODAD2 (outer dynein arm docking complex subunit 2)
- EI24 (EI24 autophagy associated transmembrane protein)
- CEP104 (centrosomal protein 104)
- ESYT1 (extended synaptotagmin 1)
- TBC1D1 (TBC1 domain family member 1)
- TRIM13 (tripartite motif containing 13)
- NAXD (NAD(P)HX dehydratase)
- POU4F2 (POU class 4 homeobox 2)
- NPRL3 (NPR3 like, GATOR1 complex subunit)
- MCOLN1 (mucolipin TRP cation channel 1)
- H2BC4 (H2B clustered histone 4)
- ZNF451 (zinc finger protein 451)
- HOMER2 (homer scaffold protein 2)
- DNMT3L (DNA methyltransferase 3 like)
- PROS1 (protein S)
- CACNG5 (calcium voltage-gated channel auxiliary subunit gamma 5)
- MARS1 (methionyl-tRNA synthetase 1)
- EPHX2 (epoxide hydrolase 2)
- DBP (D-box binding PAR bZIP transcription factor)
- ADH5 (alcohol dehydrogenase 5 (class III), chi polypeptide)
- TSKU (tsukushi, small leucine rich proteoglycan)
- NPR1 (natriuretic peptide receptor 1)
- DUSP22 (dual specificity phosphatase 22)
- PIK3R3 (phosphoinositide-3-kinase regulatory subunit 3)
- COL19A1 (collagen type XIX alpha 1 chain)
- ARHGAP22 (Rho GTPase activating protein 22)
- ARHGAP12 (Rho GTPase activating protein 12)
- IMPG1 (interphotoreceptor matrix proteoglycan 1)
- DNAJC22 (DnaJ heat shock protein family (Hsp40) member C22)
- TM6SF1 (transmembrane 6 superfamily member 1)
- ARHGDIA (Rho GDP dissociation inhibitor alpha)
- CDK10 (cyclin dependent kinase 10)
- KCNA2 (potassium voltage-gated channel subfamily A member 2)
- CCND2 (cyclin D2)
- INF2 (inverted formin 2)
- ULK2 (unc-51 like autophagy activating kinase 2)
- DDX4 (DEAD-box helicase 4)
- HOXB8 (homeobox B8)
- MEST (mesoderm specific transcript)
- GCLC (glutamate-cysteine ligase catalytic subunit)
- PRDM16 (PR/SET domain 16)
- RNF167 (ring finger protein 167)
- KAZN (kazrin, periplakin interacting protein)
- CCDC30 (coiled-coil domain containing 30)
- CERS4 (ceramide synthase 4)
- RGS9 (regulator of G protein signaling 9)
- SOS2 (SOS Ras/Rho guanine nucleotide exchange factor 2)
- PDE4DIP (phosphodiesterase 4D interacting protein)
- NTRK2 (neurotrophic receptor tyrosine kinase 2)
- IFRD1 (interferon related developmental regulator 1)
- ACAA2 (acetyl-CoA acyltransferase 2)
- CTRB2 (chymotrypsinogen B2)
- HNRNPUL2 (heterogeneous nuclear ribonucleoprotein U like 2)

Down-regulated or lower (34):
- AAK1 (AP2 associated kinase 1)
- ABCG1 (ATP binding cassette subfamily G member 1)
- ALAD (aminolevulinate dehydratase)
- ALOX12 (arachidonate 12-lipoxygenase, 12S type)
- ANKHD1 (ankyrin repeat and KH domain containing 1)
- AP1M2 (adaptor related protein complex 1 subunit mu 2)
- ARL1 (ARF like GTPase 1)
- ASXL2 (ASXL transcriptional regulator 2)
- BACH1 (BTB domain and CNC homolog 1)
- C6orf62 (chromosome 6 open reading frame 62)
- CD86 (CD86 molecule)
- CENPN (centromere protein N)
- CLUL1 (clusterin like 1)
- CROCC (ciliary rootlet coiled-coil, rootletin)
- DNASE1L1 (deoxyribonuclease 1 like 1)
- DNTTIP2 (deoxynucleotidyltransferase terminal interacting protein 2)
- DUOX2 (dual oxidase 2)
- EBAG9 (estrogen receptor binding site associated antigen 9)
- EIF4B (eukaryotic translation initiation factor 4B)
- GABRA4 (gamma-aminobutyric acid type A receptor subunit alpha4)
- GUCY1A2 (guanylate cyclase 1 soluble subunit alpha 2)
- H3-3B (H3.3 histone B)
- HEBP1 (heme binding protein 1)
- HLF (HLF transcription factor, PAR bZIP family member)
- LSR (lipolysis stimulated lipoprotein receptor)
- NOSIP (nitric oxide synthase interacting protein)
- OPLAH (5-oxoprolinase, ATP-hydrolysing)
- PAFAH1B3 (platelet activating factor acetylhydrolase 1b catalytic subunit 3)
- PLSCR2 (phospholipid scramblase 2)
- PLSCR4 (phospholipid scramblase 4)
- SLC29A1 (solute carrier family 29 member 1 (Augustine blood group))
- STAT5B (signal transducer and activator of transcription 5B)
- TMEM109 (transmembrane protein 109)
- TMEM267 (transmembrane protein 267)

Gene list: CPD002 MCF7 24H-lovastatin-10.0
